Gene set: CPD002 MCF7 6H-omeprazole-10.0
Species: Homo sapiens
Database: Enrichr library LINCS L1000 Chem Pert
Set type: genes differentially expressed after treatment with a drug or compound
Resource: https://clue.io/

Up-regulated or higher (54):
ACOX1, AGO2, ANK1, AP1S2, APOOL, ARID4B, ASB6, BEX4, BMAL1, CARHSP1, CHML, CTRB2, DDX31, DLGAP1, DPT, DTNA, DYRK2, GAD2, GTF2H2B, H2AX, HAVCR1, HBS1L, HMOX1, HUNK, IFI44L,
IGF2BP2, IL13RA1, IMPDH1, KCNQ2, KIFC3, KLK13, LAIR2, MAGOHB, MAP4K1, MEAK7, NOX1, NPAS2, NPHP4, NPR2, NR0B1, NR0B2, PPIA, PRKCI, RGS9, TAF6, TAOK2, TAX1BP1, TBC1D1, TFAP2A, THRA,
TMEM50A, WASHC4, ZSCAN2, ZSCAN5A

Down-regulated or lower (31):
ARMH3 CR2 CDC14B SPX ZNHIT1 H2BC21 ZYX ZPBP BAD APC ZNF839 GPR65 FKBP4 IGF2R CUL4B CDK5R1 ZSCAN16 CCDC85B PCBD1 ENPP1 ZZEF1 ZRSR2 DLGAP2 CENPM PAICS
BNIP3 ZSCAN12 TMEM230 CBX8 COLGALT2 TOR1A
